Organism: Homo sapiens
Source: Harmonizome dataset LINCS L1000 CMAP Signatures of Differentially Expressed Genes for Small Molecules
Set type: small molecule perturbation
Association: gene-small molecule associations by differential expression of gene following small molecule perturbation
Measurement: gene expression by L1000 assay

Increased expression (30):
PTPRD, GADD45A, RBP1, SNAP25, AKAP12, ELK3, DDC, SERPINB2, BBOX1, HMOX1, CDKN1A, AREG, PRNP, PER2, WT1, PCK1, ADAMTS3, PRKACB, HLA-DPA1, COL4A5, JUP, LDHB, ALDH1A3, IER5, ZNF91,
TFPI2, ID4, CFI, FJX1, SPRY2

Decreased expression (14):
ALCAM ARMCX2 CADM1 DKK1 EZH2 HSPA8 LUM LXN NET1 PAPSS2 PCM1 PRPS2 UBE2C USP7

Set: BRD-K19220233_JNK-9L_MCF7_24_h_1.11_um
